Set: BD-31-AE17_10uM
Species: Homo sapiens
Database: Harmonizome dataset NIBR DRUG-seq U2OS MoA Box Gene Expression Profiles
Description: Dose=10uM, 1H-indol-4-ylmethanol, OPRL1 antagonist targeting OPRL1 (Novartis, 2773457)
Link: https://pubchem.ncbi.nlm.nih.gov/compound/2773457
Set type: drug perturbation
Association: gene-drug perturbation associations by differential expression of gene following drug perturbation
Measurement: gene expression by RNA-seq

Increased expression (1):
- LCE1C (late cornified envelope 1C)
